Mouse Granulocyte/Macrophage progenitors 6 weeks vs 88 weeks GSE48893 aging:223
Mus musculus, Enrichr library Aging Perturbations from GEO

Study: GSE48893
Set type: genes differentially expressed between older and younger samples
Resource: http://www.ncbi.nlm.nih.gov/geo/

Up-regulated or higher (248):
Kdm5d, H2ac4, Rai2, Klk1b4, Kctd4, Sgo2a, Or5b123, Zfp54, H2-Ab1, Mospd3, Phactr4, Lsp1, Far2, Ms4a4c, Trp53, Plbd1, Slc36a1, Gtpbp8, Snord116, Tcp10a, Pdrg1, 9430025C20Rik, H2ac7, Fyb1, Eif2s3y,
Zfp652, Slamf7, Obox5, Fndc3c1, Snord82, Rela, Nkrf, D830030K20Rik, Shisa5, Gen1, Snupn, Ctse, Adgrg7, Cyth1, Plac9, D730005E14Rik, Cyp4a31, Mir33, Trdmt1, Or5aq1, Ctrl, Xlr3b, Or5m10, H2-Aa, Snord57,
Or55b4, Dennd4a, Cbx3, Vsig4, Sestd1, Ssxb3, Prelid2, Pomt1, Tax1bp3, LOC100505143, Nek2, Runx3, Rnase6, Mirlet7f-1, Mir302c, Slc14a1, Pf4, Fam217b, Il3, P2ry14, Gm4871, Sh3bgrl, Tspan6, H3c11, Vsig2,
Tceanc2, Atp11c, Bmpr1a, Zfp418, Uty, Tmem144, Kcnf1, 2700099C18Rik, Ndufaf7, Or5w22, Ccr1, 4930433N12Rik, Mir344, Aspn, Wipf1, Krtap4-9, Tmx2, Phf11a, Zfp873, Cenpf, Dntt, Ifi202b, Muc13, Ear12, Or8b53,
Hpse, Dnajc5b, Snord1b, H2ac19, Bpnt1, Or10v5, Fthl17e, Cenph, H1f1, Mir302b, Maged1, Lias, Gm2a, Tspan32, Snrnp70, Tank, Tnfrsf22, Aldh1a1, Tnfrsf26, H2ac15, Kyat3, Or4x13, Gcnt2, Klrc2, Mup7,
Knl1, Ear6, Taf9b, Snora20, Dcp1a, Vmn1r152, H3c10, Id2, Ipcef1, H1f5, Metap1, Trim13, Snord87, Flt3, Mmp19, Palm, Vdr, Mir683-2, Or5p70, Tmem71, Gimap7, Il2rg, Xiap, Cxcr2, Raet1a,
Nefh, Obox6, Cyb5d1, Zfp420, H4c4, Kif14, Or2y7, Angpt1, Tspan13, AI504432, Gm3373, Gvin-ps6, Vmn1r143, Zscan4b, Prr11, Nuf2, Mir15a, Sgms1, Rbbp9, Fcer1a, Gpr141, Rab5b, Snora52, Ear2, Trim43b,
Ear1, Gas2l3, Hmmr, Pou2f1, Ifi213, 4930578G10Rik, Or1o4, 5830417I10Rik, Mef2d, Ccnk, Mir340, Kif23, Kif11, Plekho2, Ide, Sack1d, Gpr137b, Mir181b-2, Casp12, Snord49b, Cysltr2, Zfp146, LOC100043315, Adgrl4, Ifi205,
Tgif2lx1, Zbtb20, Rmrp, Tespa1, Trim59, Scgb1b2, Cd74, 4930503L19Rik, Sp100, Stard6, Or5m11b, Slc39a10, Ear10, Selenom, Gm12250, HPVC-PS, Prg3, Cd180, Mc5r, Snord61, Rab18, Zfp951, Mmrn1, Tgfb1, Cpa3,
Kbtbd7, Hk1, Zfp414, Mis18bp1, Ctla2a, Atp1a3, Bzw1, Mgat5, Map7d3, Rab35, Cma2, AW112010, Wipf2, Etv6, Tnfrsf23, Mir455, Snord32a, H3c8, Ckap2, Slc6a6, Phf6, Myl1, Ddx3y

Down-regulated or lower (352):
Tpk1, Gemin7, Nrg1, Nudt9, Art2a, Tmem126a, Ciart, Naa10, Fut4, Gm3696, Mthfd2, Or4k42, Cd1d2, Serpini1, Tmed4, Ndufa8, Crip1, Wdr53, Chchd4, Bcs1l, Cebpb, Plk2, Ndufa6, Gpx4, Grcc10,
Ppic, 1700010I14Rik, Vaultrc5, Pithd1, B930036N10Rik, Rabac1, Spryd4, H2-T22, Smim26, Mup4, Cd5l, Zfp971, Hoxa5, Serinc4, Dcps, Hesx1, Prr3, Acbd6, Rps4l, Prxl2c, Rilpl2, Tmem160, Ndufb10, Treml6, Coasy,
H2-M10.5, Snord68, Snora33, Tap1, 5730471H19Rik, Higd1a, Gzmb, Rps27rt, Fastk, Senp5, Usp21, Rbis, Taldo1, 1700012B09Rik, Ndufaf5, Rer1, Gdpd3, Hacd4, Uqcrq, Cxcl10, Nme3, Aga, BC002059, Arl6ip5, Bax,
Tmem97, Eci2, Stx8, Zhx2, Smpd2, AW209491, Gstp1, Fam162a, Tmem14c, Dmac1, Lmo4, Cdc34, Alad, Hyi, Srp54c, Mt2, Polr2d, Yif1b, Nprl2, Mir409, Eid3, Aup1, S100a6, Flg2, Gm4925,
Tmem101, Bag2, Ugt2b37, Nfkbiz, Zdhhc3, Smim12, Iah1, Apol7b, Ier2, Semp2l2b, Cplane2, Sirpd, Gm14819, Rpain, Taf10, Atox1, Erdr1x, Fkbp11, H3c4, Ndufs8, Ddx28, Rpl13, 5430411C19Rik, Aimp2, Nfil3,
Gm2237, Polr2g, Snord38a, Ccl27a, Mrpl36, Gm20854, Mob2, Or6c8, Dusp18, Ndufa11, Tomm5, S100a13, Mkrn1, Ms4a4b, Fibp, Tent5a, Gm4924, 4930560O18Rik, H2-T10, Glrx3, G730007D18Rik, Dram1, Snora19, Surf2, Cphx1,
Nhej1, Snord3a, Timm50, Kdm6a, Dctn3, Eef1akmt1, Cdk2ap1, Srsy, Fos, Cd14, Tmem267, Snord95, Mtg1, Nme4, Gng3, Mzt2, Polr3h, Efcab7, Polr2l, Ldhb, Mrps28, Mrps35, Tubb6, Fmc1, Caml, Fosb,
G530011O06Rik, Bex1, Prkaca, Stard3nl, Snrnp48, Ndufs7, Fkbp1b, Snora34, Tmem208, Rhbg, Mageh1, Ift25, Suox, Mpc1, Fam177a2, Lyset, Ifi27, Gm20809, Rfesd, Ifna16, Snora73a, Timm8b, Nenf, Defa3, Or8k53,
Atp5mc1, Rab28, Tmem69, Uqcc6, Abhd18, Fem1a, Lst1, Mrpl20, Tufm, Trem3, Casp3, Wfdc21, Mir374b, Pigh, Mrpl35, Dnase1l1, Mir25, Mtln, Vcam1, Uqcc5, Rhox4g, S100a9, Tmem19, Napepld, Pdcd7,
Mt1, Yif1a, Uqcr10, Snord58b, Gstt2, Snora41, Taf11, Ntpcr, H2ac18, Hsd17b8, Mrps31, Met, Atp5me, Tslp, Pdcd2l, Itga1, Rpl19, Nemp2, Rnf19b, Srprb, Ncbp2as2, Mir107, Gstp2, 5730408K05Rik, Xlr,
Ndufs5, Rnu7, Polr2c, Zfp986, P3h1, Phlda1, Ltb4r1, Ccrl2, Tacstd2, Zmat1, Edem2, Mir133a-2, Lyrm2, Cxcl2, Ostm1, Swi5, Klf6, Cstb, Gabarapl2, Snord42b, Spaca1, Mif, Dusp1, Dtwd1, H2az2,
Gvin-ps5, Tm2d1, Hacd1, Snora28, Atf3, Myl10, Lsm10, Pih1d1, Rhd, Timm8a1, Nfkbia, C87436, Tmem223, Brf2, Scin, Tnfaip3, Wdfy1, 9430069I07Rik, Napsa, Ubl3, Ddt, Arpc5l, Mgl2, Cdc42ep3, Hebp1,
Vmn1r142, Mgll, Mblac2, Sh2d1b1, Vpreb1a, Nsmce3, Atp1b1, Calml4, Vmn2r74, Apeh, Snora31, Ndufb9, Samt1, Gch1, Rhox4d, Atp5f1e, Ufm1, Mrps21, Kbtbd3, Xist, Mgst1, Or4a80, Mtnap1, Or8b46, Smim20,
Mrpl14, Zfp950, Ttc39c, Tmem256, Ptgs2, 4930447C04Rik, Asb13, Hormad2, Stfa1, Cyp27a1, Lyrm7, Mir692-1, Cdip1, Kdg4, Bex2, Coq6, Ppp4r2, Hcst, Timm22, Lsm1, Psmg3, Rdh14, Sft2d1, E330037G11Rik, Vmn2r15,
Clec10a
